Set: Genes Down-Regulated In Meclizine Treated STHdhQ111 Vs Control GSE129143
Species: Mus musculus
Database: Enrichr library HDSigDB Mouse 2021
Study: GSE129143
Set type: gene signatures collected for Huntington's disease research
Resource: https://www.hdinhd.org/

Genes (1451):
Bckdk, Rtn4, N4bp3, S1pr1, Uba1, Tkfc, Hspg2, Klhl36, Rac1, Notch1, Atxn7l3, Galnt7, Map3k12, Papss1, Dstyk, Ywhah, Slc25a10, Hdac5, Ptgfrn, Nuf2, Sik3, Trerf1, Tubg1, Crybg1, Nid2,
Cenpe, Arrb1, Anxa2, Pml, Pkd1, Usp22, Pds5b, Vasp, Piezo2, Kif23, Lrrc8c, Ppp1r13l, Rdh10, Smarcd2, Slc1a2, Ptcd1, Scaf1, Cdh17, Mob3b, Cnksr1, Pwwp3b, Wls, Dixdc1, Loxl3, Btg2,
Igf2bp3, Fbn2, Sim2, Cul7, Pcdh18, Naprt, Nadk2, Wipi1, Bbs1, Zbtb3, Septin5, Kctd20, Ctdsp2, Bsdc1, Sack1d, Foxd1, Arhgap10, Cdc20, Zdhhc8, Hopx, Cand1, Kif13b, Prune1, Polq, Cep55,
Mink1, Dlgap4, Ptges, Fus, Ccdc74a, Acadvl, Pip5k1c, Ccng2, Syk, Ankrd35, Cacnb3, Dynll1, Clic1, Ulk1, Iqsec1, Actg1, Tnip1, Hdac6, Rnf150, Thbs1, Cd151, Fam20b, Etv6, Limk2, Hmg20b,
Nedd9, Dlgap5, Wdr76, Nap1l4, Wasf2, Tnrc18, Bcar1, Podxl2, Stat5b, Lpcat4, Lpp, Kif1b, Fermt2, C1qtnf6, Mycbp, Gpm6b, Plcb3, Cdk19, Tesk2, Pja2, Suox, Rapgef3, Sbf1, Slc10a7, Enc1,
Gli3, Hdlbp, Hk1, B4gat1, Tacc3, Rassf7, Stau1, Chd8, Lpar1, Fancd2, Fanci, Tram2, Wdr35, Jup, Melk, Akt3, Ablim1, Mprip, Tcf7, Cav2, Map7d1, Uevld, Ncapd2, Akap13, Rbm10,
Taok2, Cdc42ep4, A4galt, Slc4a2, Tfeb, Ppp6r1, Fam171a2, Asap1, Cxxc5, Arl6ip5, Tent5b, Prkaca, Prrx2, Nnt, E2f2, Tnfaip8, Tubb2b, Maml2, Col11a1, Cc2d1a, Fzd1, Hspa1b, E2f7, Rrm2, Otud5,
Csrp1, Napepld, Slc44a2, Tnfrsf1a, Gen1, Cdon, Abhd1, Disp1, Pik3r3, Helz, Stx2, Rhbdf1, Epn3, Pcyt1b, Thra, Dock7, Ski, Mrgprf, Tmem131l, Ptpn14, Cdk2ap1rt, Mastl, Lmnb2, Tbx15, Pmpca,
Plk1, Tgfb2, Smtn, Lin37, Lrrc17, Nrep, Ell, Cybc1, Inppl1, Polrmt, Shroom3, Cpm, Rbms3, Lrsam1, Nuak1, Ptprj, Cerk, Gjb4, Dcaf11, Map2k4, Phf13, Mxd3, Ccar2, Traf4, Vps13d,
Kremen1, Rtl8a, Slc9d1, Eme2, Vsig10l, Dnaaf3, Acaa2, Arl4c, Actr1a, Dhx9, Gltp, Cttnbp2nl, Tcaf1, Pik3ip1, Tyro3, Arhgap1, Vim, Ccnb2, L3mbtl3, Phkb, Ahdc1, Maml1, Ttyh3, Sod3, Rangap1,
Kdm5c, Cemip2, Sntb2, Wipf2, Ephb4, Pcbp4, Ston1, Clip2, Tm4sf1, Atoh8, Chmp4c, Ddah1, Brca1, Sh3kbp1, Emp1, Ikzf2, Ncapd3, Rps6ka5, Lmnb1, Gulp1, Atp10a, Fmn1, Pxdn, Iqsec2, Phtf1,
Vdr, Cbx6, Plec, Syngap1, Vmac, Creb3l2, Arhgap28, Men1, Stk35, Camta2, Kcnd1, Bcor, Cbx5, Plekha2, Wnt10a, Dlg5, Plekhh2, Mfap5, Mark4, Col16a1, Phldb1, St3gal5, Fzr1, Ptms, Caskin2,
Vgll3, N4bp1, Tubb4b, Pdpr, Bmp1, Nrp1, Rin2, Kntc1, Ucp2, Add1, Hcfc1r1, Zkscan5, Rpgrip1l, Cdk1, Myh9, Trio, Apc2, Map3k1, Cenpf, H2ax, Hjurp, Cav1, Dnmbp, Rab29, Bicra,
Kmt2e, Trps1, Gna14, Med25, Wbp1l, Efemp2, Per1, Depdc7, Wnt10b, Flot1, Casp6, Kctd11, Pygb, Nusap1, Dusp14, Myo1c, Tnfaip6, Cep350, Nfic, Tedc1, Anxa6, Socs5, Sh3pxd2a, Tns3, Rubcn,
Prkar2b, Hacd4, Lrrk2, Ip6k2, Osbpl5, Ctnnal1, Hacl1, Troap, Itsn1, Aspm, Mxd4, Cttn, Tmem176b, Aspn, Fcgrt, Dpy19l3, Pald1, Ddx11, Arhgap11a, Stx11, Aagab, Ssbp3, Cnst, Myzap, Nfix,
Cenpt, Chst1, Cd82, Dock1, Hipk2, Nemp1, Brd8, Adgrl3, Tcf3, Klc4, Ell3, Baiap2, Grik5, Cdkn2c, Utrn, Sfxn3, Tle2, Dag1, mt-Nd3, Kifc5b, Gas2l1, Gtse1, Adamts4, Apcdd1, Arf3,
Myo18a, Erbb2, C1qtnf12, Omd, Kdm2a, Spred3, Mis18bp1, Lynx1, Oplah, Dysf, Ilk, Ska3, Ldlrad4, Rflnb, Cenpx, Npnt, Txnip, Ckap2l, Ptk7, Bahd1, Pip4k2b, Ppp1r13b, Chst12, Actn4, Tgfb3,
Adgrl1, Atf7ip, Ddx6, Lmln, Cdc42ep1, Crtc1, Ptprd, Kif18a, Filip1l, Evc, Atp7a, Uhrf1, Hid1, Rap2a, Rab30, Haspin, Top2a, Axl, Phka2, Cenpa, Ift70a2, Nsmf, Bub1b, Pls3, Pttg1,
Flna, Isyna1, Nav1, Stxbp6, Skida1, Pspc1, Bcorl1, Pidd1, Ect2, Adgrg6, Bcl2l13, Sec24b, Sparc, Ppp2r5d, Cavin4, Phf21a, Sertad3, Tnfsf12, Nfia, Ets1, Glt8d2, Tax1bp3, Plcb1, Chd9, Ncaph,
Chd6, Eml1, Mapk8ip1, Tnfaip8l1, Dlc1, Acvr1, Egr2, Rad21, Pomt1, Tmem198b, Mxd1, Plekhg1, Antxr1, Tmpo, Spacdr, Numa1, Tspan9, Rbl2, Stap2, Trib2, Tle3, Cdc42se1, Megf8, Zfta, Col6a2,
Lrrc42, Nhsl1, Pbk, Dock5, Sf3a1, Cdca3, Anp32e, Casp12, Slc25a12, S1pr2, Cep72, Cdk2, Tpm2, Clip3, Ldb1, Bak1, Sdha, Fancm, Lix1l, Synpo, Sorbs3, Ticrr, Kctd17, Zhx3, Rad54l,
Cdkn3, Stil, Fndc3b, Lrba, Plekhb2, Arhgap19, Tbc1d1, Kif2c, Sema3f, Itga3, Pdcd4, Itga10, Anxa7, Tpst1, Igf2bp1, Setd1b, Dolpp1, Igf1r, Mcm5, Prc1, Fam76a, Sorbs2, Castor2, Sufu, Prr12,
Trim24, Zeb1, mt-Atp8, Six4, Trappc1, Snapc2, Eva1b, Polr2a, Slc36a4, Natd1, Rpa1, Obsl1, Sall2, Tshz1, Dusp10, Flrt2, Prpf8, Bicd2, Chtf18, Pimreg, Depdc1b, Mdc1, Mtmr4, Dab2ip, Herc1,
Erc1, Arnt, Diaph3, Dnajc28, Abcb10, Six1, Atp8b2, Lrrk1, Rfwd3, Irgq, Bmf, Ehbp1l1, Nek2, Capn2, Fryl, Ranbp10, Jade2, Itgb5, Dock6, Cblb, Ctps2, Tiam2, Thbs3, Mn1, Atp2b4,
Wdr33, Ccna2, Msrb3, Tcf19, Strip1, Flnb, Atad2b, Bcl9, Hoxb5, Ephb3, Aak1, Adam15, Mov10, Emilin1, Fzd8, Chd3, Daam2, Sh3gl1, Plekhg3, Fnbp1, Gng11, Gbf1, Phip, Spag5, Slc18b1,
Camkk1, St6galnac2, Srrt, Mecom, Sh3bp1, Hip1r, Hip1, Rab3il1, Lrwd1, Niban2, Limd2, Fstl1, Tjp2, Usp35, Cyb5r3, Gtf3c4, Gtf3c5, Pfkm, Garre1, Foxm1, Sec24c, Spin1, Wdr19, Wnk1, Pcnt,
Pde4a, Tanc1, Radil, Tcf12, Cryab, Rel, Cep89, Cdkn2d, Adk, Dnm1, Vegfd, Tsc2, Kif20b, Crk, Ctxn1, Ankle1, Arhgef19, Tent5a, S100a13, AW551984, Zfpm2, Mgat1, Zfhx3, Lamb2, Arhgap32,
Kif11, Mypop, Cit, Ciao3, Ahr, Hectd4, Apaf1, Tcf7l2, Asxl1, Cnn2, Arhgap31, Csrp2, Depdc5, Micall2, Fchsd2, Fam111a, Zfhx2, Gsn, Prrc2a, Ganc, Rxra, Arsj, Parva, Itpkb, Ankrd34a,
Egfr, Arhgap6, Rab11fip4, Tpm4, Odf2, Agtr2, Icam5, Chst15, Slc6a6, Cog4, Sun1, Armcx2, Nsf, Nlgn2, Fzd4, Mylk, Timp2, Ubr5, Frmd4a, Coro1c, Ssh1, Zdhhc18, Kank1, Trmt2b, Sesn3,
Sin3a, Abcd1, Ctif, Gnai2, Ddx46, Gtf2i, Bcr, Wbp1, Nfkb1, Llgl2, Gtpbp1, Rbm14, Mxra8, Mapk14, Amotl2, Plxnb2, Dffa, Pdp1, Etfdh, Htt, Arid4a, Osr1, Pclaf, Fgf18, Hmmr,
Ccn1, Ppp6r3, Cnot12, Ctc1, Crip2, G3bp2, Rgs4, Chrd, Klhl5, Srpx2, Lrp6, Fam234a, Gnas, Vwa8, Tbc1d14, Kmt2b, Pdlim4, Gadd45g, Vgll4, Tbc1d23, Agap2, Srebf1, Plekhg5, Dcaf7, Cdca8,
Klhl18, Arhgap23, Gab1, Phc3, Col1a1, Cdc42ep5, Sgsm2, Ints3, Zmym3, Nynrin, Rad51ap1, Lmna, Elmo2, Gpsm1, Ndufs2, Plscr4, Cemip, Amer1, Tle6, Parpbp, Aqp1, Kif18b, Mest, Calhm2, Lxn,
Dip2b, Rrm1, Wdtc1, Hdac7, Myadm, Fbxo5, Shcbp1, Frmd6, Nod1, Fhod1, Anapc2, Ccnf, Smarcd3, Kbtbd4, Mical3, Homez, Ypel1, Amot, Kank3, Npepps, Cdc25c, Pld2, Tubb6, Wrn, Wasf1,
Plxnb1, Virma, Bnc2, Rprd2, Tspan3, Atn1, Cic, Efnb2, G2e3, Klhl20, Incenp, Mllt3, Wnt2, Kat2b, Chd4, Sptbn1, Mzf1, Btbd2, Prdx2, Il18, Stk24, Tspyl1, Col5a1, Bcl2l11, Ptch1,
Slc41a1, Macroh2a2, Qsox1, Ids, Wdr6, Cdca2, Specc1, Unc5c, Tmem63a, Fscn1, Fos, Sgms1, Col4a5, Glrx, Cdc42ep2, Usf3, S100a10, Pik3r4, Synrg, Rnf122, Abca3, Pxmp4, Cpt1a, Aatk, Tcea3,
Sesn1, Tcaf2, Birc5, Ckap5, Cacna1g, Gal3st1, Pxmp2, Fam168a, Lrch1, Tle4, Xkr5, Rtl5, Tnks, Cdk14, Lnpep, Ipo9, Bbs9, Adamtsl4, Stat5a, Eps15l1, Ppil2, Cenpl, Tuba1a, Mtor, Tmem38a,
Arid1a, Dipk1a, Anxa1, Crkl, Exoc7, Unc119b, Klhdc8b, Orai2, Egr1, Tjp1, Rbm12, Brip1, Fbxo2, Dip2a, Cd248, Dab2, Rabgef1, Dbn1, Nacc1, Rrad, Usp5, Ltn1, Stard13, Stxbp1, Samhd1,
Zswim4, Arid2, Cdkl5, Eif4ebp2, Myof, Iqgap2, Tef, Numb, Slx4, Marchf2, Kat6a, Kif22, Midn, Il13ra1, Ank3, Capn1, S100pbp, Angptl4, Espl1, Prkaa1, Rras, Ctnnd1, St3gal2, Jarid2, Cpt2,
Nudt4, Asb8, Smarcc1, Mrtfa, Hdac1, Sh3pxd2b, Mtap, Ticam1, Mecp2, Furin, Dlg4, Arhgef40, Ebf3, Tcp11l1, Glud1, Neil3, Gprc5c, Eppk1, Ube2c, Arhgef12, Pdlim2, Stxbp3, Pcdh19, Tor4a, Tln1,
Ppfia3, Phlpp1, Gid8, Klf13, S100a4, Cpap, Pik3r2, Crat, Mta3, Pias3, Hes1, C1qtnf1, Mapre3, Map6, Luzp1, Olfml2b, Lfng, Clspn, Ap2a2, Mark2, Pcdhgc5, Fzd2, Cavin1, Glyr1, Csad,
Wdr1, Hnrnpr, Ddr1, Ctbp2, Ddah2, E2f8, Sh3d19, Smad3, Fut10, Spon2, Ndnf, Axin2, Mast4, Idh2, Calm3, Glis2, Ncoa2, Ism1, Pif1, Klf3, Knl1, Erf, Six5, Phldb3, Sytl2,
Abca1, Lzts3, Lmtk3, Tsc22d1, Asf1b, Hnrnpd, Junb, Rarg, Col1a2, Creb3l1, Sh3bp4, Inf2, Tle5, Tpm1, Maea, Arhgef39, Racgap1, Ptov1, Snta1, Mtcl2, Ehd4, Arc, Jpt1, Kidins220, Aurka,
Zbtb5, Ccnb1, Peg10, Id3, Snx9, Mast3, Otud7b, Rnf216, Srgap2, Trrap, Greb1l, Dlst, Vangl1, Nxn, Atl3, Tnfaip3, Notch2, Fosl2, Mospd3, Osbp, Fam110a, Pak1, Dnajb4, Sipa1, Elk3,
Acap3, Trim59, Dhrs1, Rnd3, Schip1, Lrrc75a, Sdc2, Zfp36l2, Bahcc1, Gmpr, Kctd10, Cyfip1, Polh, Septin9, Pcdhgc3, Flii, Kank2, Kif14, Pik3cb, Gpsm2, Knstrn, Ppp1r7, H2az2, S100a11, Abl1,
Airn, Pbx3, Card10, Kdm3b, Klhdc8a, Add3, Rin3, Fam241a, Rasal2, Cenpp, Scx, Nfkb2, Myo10, Ptk2b, Dse, Lipa, Abca2, Herc3, Dcaf5, Lmcd1, Aurkb, Mtmr11, Ophn1, Ptpn12, Mme,
Map1a, Parp3, Prr11, Prkd2, Aph1b, Nol4l, Grk5, Bach2, Ccnd3, Sox5, Dennd5a, Patz1, Wdfy3, Myo1e, Alcam, Ppfibp1, Tmem176a, Syvn1, Hp1bp3, Nrm, Rnf135, Gpr153, Trib1, Cdc25b, Ercc3,
Nfatc2ip, Nap1l3, Map3k4, Adamts7, Arrdc1, Phf19, Shroom1, Fhod3, Ell2, Apbb2, Gamt, Mki67, Tnrc6b, Kif20a, Gxylt2, Flot2, Cnot1, Ctnna1, St8sia2, Haghl, Tlr2, Arhgap29, Shisa4, Col6a1, Pbx1,
Iqgap3, Tspan5, Ppp1r18, Gcnt1, Prr5l, Mcm3ap, Cnot3, Gon4l, Bard1, Mapk3, Farp1, Magee1, Plekhg2, Wdr47, Ncor2, Pex19, Tuba1b, Sertad4, Gnaq, Hadha, Rapgef1, Mgat3, Zer1, Numbl, Ssc5d,
Tpx2, Rab13, Cep170, Kdm1a, Lrch4, Sass6, Tcf7l1, Tctn2, Dennd4c, Prr14l, Plk4, Pygo2, Tmem119, Pxn, Cep192, Nfatc2, Il10rb, Aif1l, Mrtfb, Prkd1, Mylip, Arhgap18, Adamts1, Rbfox2, Lrp1,
Rfx5, Pcolce, Plat, Ppp2r5e, Scrn1, Tnrc6a, Tmem43, Hspb1, Syne2, Myh10, Cenpm, Ece1, Sh3bgrl3, Ccdc80, Prrx1, Mical2, Asap3, Ankrd52, Ttk, Fmnl3, Birc6, Prelp, Tgfa, Inpp5k, Ifitm2,
Maged1, Hoxb8, Pias1, Map3k14, Ehd2, Iffo2, Lysmd1, Magi3, Smarcc2, Sack1h, Plcd1, Ppp2r5b, Bace1, Sema3e, Rad54l2, Col6a3, Gpc3, Ercc6l, Synj1, Pcyt1a, Cdca5, Setd7, Map4k3, Phactr4, Tgfbr2,
Kifap3, S1pr3, Mtmr12, Macf1, Frmd8, Znfx1, Ammecr1, Tox4, Spc25, Pcgf2, Actb, Apbb1, Scn2a, Hmbox1, Adap1, Praf2, Sfpq, Mrnip, Plekha4, Kif15, Mindy2, Rap2b, Bag3, Cdh18, Bcl9l,
Vsig10, Irs1, Adgre5, Ppm1f, Clip1, Peak1, Ube3b, Anxa11, Nudt22, Svep1, Gnb4, Aars2, Fbn1, Stat3, Rab3d, Foxc1, Fgd1, Palld, Gpc4, Gdi1, Dsp, Rab5b, Ror1, Tmem44, Kif24,
Irf2, Anln, Cnp, Peg13, Snai1, Gas2l3, Hbegf, Atg2a, Taf6, Myo9b, Taf9b, Ckap2, Plekhg4, Ripor1, Rara, Zhx1, Ajuba, Wwc2, Lhx9, Adcy6, Limch1, Tk1, Dnmt1, Tgfb1i1, Sptan1,
Bcat2, Stim1, Syne3, Nek6, Shc1, Rsf1, Col3a1, Pak3, Spry1, Tjap1, Arid5b, Chp1, Lima1, Kalrn, Ehmt2, Mcm9, Ap2b1, Plscr3, Pkp4, Sgcd, Pou2f1, Gipc3, Sapcd2, Atp1b2, Gper1,
Speg, Kirrel3, Adamts5, Egr3, Met, Tns1, Marveld1, Akap12, Zzef1, Ano6, Zbtb38, Septin11, Ago1, Stk36, Lasp1, Gse1, Smarca4, Ahnak, Ttc28, Cand2, Gcc2, Olfml3, Cyth3, Rtkn, Trappc11,
Myorg, Actn1, Cmip, Trip12, Nde1, Kifbp, Scube3, Emp3, Fanca, Cdc42ep3, Lrig1, Nek8, Tbl1xr1, Paqr4, Ankrd44, Msl1, Arrdc4, St6galnac6, Mob3a, Ccdc102a, Osbpl3, Med14, Dnajc12, Nacc2, Ano8,
Cyp39a1, Zcchc8, Abhd14b, Vcl, Sema4b, Marcksl1, Ptpn1, Arhgef17, Foxo1, Tgm5, Ambra1, Ppp2r1b, Myl6b, Cbl, Acadm, Tead3, Arhgef18, B4galnt1, Iffo1, Ryk, Fmnl2, Cyp26b1, Ppl, Hadhb, Epb41l2,
Sh3glb2
